BC-30-IU38_0.1uM
Homo sapiens, Harmonizome dataset NIBR DRUG-seq U2OS MoA Box Gene Expression Profiles

Dose=0.1uM, N-(6-chloro-9h-pyrido[3,4-b]indol-8-yl)-3-pyridinecarboxamide, Apoptosis Inducers;IKK-2 (IKK-beta) Inhibitors targeting CHUK, IKBKG (Novartis, 9949093)

Link: https://pubchem.ncbi.nlm.nih.gov/compound/9949093
Set type: drug perturbation
Association: gene-drug perturbation associations by differential expression of gene following drug perturbation
Measurement: gene expression by RNA-seq

Increased expression (3):
CYP4F2, TMSB10, RPLP2
